Organism: Homo sapiens
Source: BioGRID ORCS
Library: Avana (CRISPRn, knockout, Cas9)
Format: Pool, negative selection
Genes scored: 17670
Analysis: CERES
Hit criterion: Score.2 (FDR) < 0.05
Study: Meyers RM (2017), PMID 29083409

Hits (1737):
CCT3, PSMB3, WEE1, SS18L2, EIF2S1, RAN, PSMA1, PSMA6, SNRPD1, PSMA3, LSM2, DYNLRB1, HNRNPK, VCP, KIF11, PSMD14, CDC123, SMU1, SNRPB, RPS6, TUBB, SPC24, POLR3A, ANKLE2, CDK1,
TXNL4A, NUDT21, RNGTT, POLR2I, XPO1, RABGGTB, ATP6V1B2, PSMA2, PSMB5, SARS1, SNRNP200, PSMD7, XAB2, LUC7L3, LTO1, CHEK1, POLD3, VPS25, POLR2J, NCBP2, RPS20, RRM2, MCM7, POLR1C, KPNB1,
ATP6V0C, SNRPE, GINS2, SNRPF, CCT4, NEDD8, DHX37, RPL10A, PSMD4, PRELID1, POLR2E, TBC1D3C, AURKB, RPL12, POLR2L, CLNS1A, INTS11, SMC2, RPL37, PPWD1, UBTF, PDRG1, PHF5A, PSMA4, RFC3,
RPS16, RPL4, POLR2A, PAFAH1B1, EEF2, CDC16, RNPC3, TONSL, PRPF19, ESPL1, SF3B3, ATP2A2, DDB1, NOP58, RUVBL1, CDC27, RPL23, NEDD1, BUB3, SNRPA1, ETF1, NCAPG, SRSF7, POLE2, BIRC5,
CDC45, LRR1, ATP6V1F, PSMA5, RPA1, RPL18, SNRPD2, AARS1, DONSON, CHAF1B, POLR3B, MAK16, NSF, DNAJC17, UTP4, COPA, SNU13, YARS1, NARS1, TARS1, MMS22L, SRP54, ALG11, RCC1, CDC23,
PCNA, SRSF2, SDE2, HAUS1, SRSF3, RPL8, POLE, PPP1R12A, NCAPD3, TOP2A, PSMC3, ORC6, SNAPC5, PLK1, GINS1, PRPF31, NIP7, PRIM1, RFC2, INTS9, PUF60, DPAGT1, GPN1, WDR43, PRPF6,
ALDOA, ANAPC11, RACGAP1, SF3A1, NUP43, PSMD1, UBL5, CDK7, RPS11, RPS9, PSMB4, PRPF38A, DBR1, MYC, SF3B5, PRPF8, RBM25, SNRNP25, NUTF2, GGPS1, DCTN5, FAU, TCP1, RPA3, ECD,
SNAPC1, CPSF4, CIAO3, PSMG4, POLR2B, COPB2, ISCU, KARS1, RPLP2, RSL24D1, PSMD6, FARSB, RPL27, DDX56, PSMD13, MASTL, RPS29, SOD1, RRM1, SMC4, CPSF1, RPL3, RPS17, PPP2R1A, WBP11,
U2AF1, DTL, NUP93, PFDN2, POLR3K, U2AF2, CWC22, BUD23, TRNT1, TRMT112, ARL2, MTBP, ANAPC4, WDR82, RPS3, RPS15A, PRC1, PSMC6, NFS1, SEC13, NELFB, MCM5, PSMA7, PSMC5, RPL14,
TIMELESS, GSPT1, PRKRA, LYRM4, PDCD11, RBM22, RPL7, NUP85, RABGGTA, TTC27, SEC61A1, ERH, NCAPH2, SF1, TUBGCP2, ACTL6A, PDCD2, COPE, HAUS6, BRF2, SBNO1, CHD4, RPLP0, CSNK2B, CRCP,
PHB1, CDT1, TUBGCP5, MED11, NCBP1, RACK1, INTS3, RUVBL2, CHAF1A, RPL9, RPAIN, MTREX, XRCC6, PABPN1, FBL, WDHD1, SRBD1, TRAPPC4, PSMB7, CKAP5, TRAPPC1, SNRNP70, CARS1, SKP2, TRRAP,
PMPCA, ZMAT2, IARS1, CLP1, RBBP6, POLR3H, MED8, DDX41, SBDS, EIF3B, GEMIN5, POLR2K, SNAPC3, ALG2, EIF2B3, INTS5, DDX49, UTP15, PSMD3, EIF4A3, HSPA9, DHX8, RPL32, ZPR1, DUT,
BUD31, NUP133, MIS18A, ARIH1, SUPT16H, CCT2, GINS4, RPS13, DHDDS, KIF23, PSMD11, SRP14, SUPT6H, BUB1B, CDC73, UBE2I, POLR2D, CSE1L, RPL5, EIF2B1, ILF2, EIF3CL, CTCF, RPS28, EFTUD2,
SNRPG, SPOUT1, CENPW, NOL10, SF3A2, USP5, SON, SNAPC2, EIF3A, COPB1, RPL18A, CIAO1, SF3B4, NAA50, TIMM10, AHCTF1, FEN1, ELOB, POLR2C, COPG1, CPSF3, DDX55, CDCA8, RBM8A, TBCB,
PSMG3, PCBP2, CENPN, MED4, CENPK, SF3B1, VPS41, CCNA2, CHMP2A, SGO1, RAE1, TTK, DHX15, PSMB2, PKMYT1, NACA, TRAPPC3, BANP, ELP3, EIF1AD, PRMT1, POLR3F, RPS19, COPS5, SCFD1,
ILF3, RPL11, RAD21, POLR2G, MIS18BP1, DDX47, SFPQ, TUT1, AURKA, TANGO6, HYOU1, MED30, NUS1, DCTN6, MED6, COPS3, SRSF11, GTF2E2, YJU2, NCAPG2, GPN2, SRSF1, INTS6, SART3, TICRR,
DYNC1I2, ISY1, ZMAT5, SNW1, DSN1, SAE1, NOC4L, DYNC1H1, SAP18, MCM2, DAD1, LONP1, ACTR10, CDC42, DDX6, GTF3A, NUF2, MDN1, COPS6, CHMP6, RPL19, GAPDH, DDX24, EPRS1, TUBG1,
WNK1, LSM8, ESS2, SSU72, DDX54, ATP6V1A, SNRPC, ABCE1, NPLOC4, BRAT1, BRD4, RPL7A, KIN, TTI1, RPS24, PFDN6, ATP6V0B, UBC, POP5, NOP56, TAF1C, CNOT3, RPN1, GTF2A2, UTP20,
POLR1A, HNRNPC, GTPBP4, LSM7, NLE1, ECT2, RPS7, HSPD1, POLR1B, RPS18, SPC25, HSPA5, GOSR2, GTF2B, RPAP1, NUP205, ATR, VARS1, HAUS5, GPN3, INTS7, FOXD4, PIK3C3, SNRNP35, MED17,
TNPO3, CDC5L, POLA2, CDK9, HARS1, RPL13, RRN3, SUPT5H, HDAC3, WDR70, CDC6, RSL1D1, SMG1, BANF1, RBM39, TSR1, CLTC, TAF6, USP36, VPS28, SAP30BP, DDX10, CCT8, EIF3I, SEH1L,
PMPCB, HINFP, WDR75, UPF1, GINS3, MCM4, SSRP1, MSTO1, TRIAP1, CDC7, DPH3, SLC39A7, ELP5, MTOR, RRP12, YKT6, ARMC7, RPS8, CDC20, NAE1, SF3B2, CRNKL1, ANAPC15, QARS1, HAUS4,
TRAPPC8, UBR4, SNRPD3, INTS4, CIAO2B, MARS1, SKIC8, WDR73, TBCC, SF3A3, PWP2, RPS15, URB1, TBCD, NSA2, HSPE1, RNMT, CUL1, RPL17, URM1, NDC80, TPX2, PPP1R8, PSMB6, RPL24,
CIAPIN1, HEATR1, AQR, EIF5, CHMP4B, PRPF38B, SMC3, CPSF2, ZBTB35, ST20-MTHFS, TFIP11, TAF2, PSMC2, VMP1, RPL38, ZNHIT2, CNIH4, DDX18, XRN2, NAPA, DDX42, ELP6, INCENP, TSPYL5, EP400,
RPL26, VPS33A, IMP4, IPO9, GARS1, SEM1, LSM5, PPIL4, SRSF10, POLR2F, TARDBP, PMF1, PAXBP1, PTK2, WARS1, TUBGCP3, BMS1, TUBGCP4, WDR5, ZNF830, RPL31, VPS18, PI4KA, RPS23, RPA2,
NAT10, RPP21, PAK1IP1, CTDP1, EEF1A1, PREB, IPO11, FCF1, RPL36, PPP1CB, RPS3A, SLU7, NUP155, SENP6, SMG6, RBMXL1, EXOSC8, NUBP1, TBC1D3H, TUBA1B, NVL, WDR74, CDC40, MNAT1, ATP6V1E1,
NUP62, TRAPPC11, ANAPC1, POLD1, CCT6A, URI1, ELAC2, LTV1, RPL23A, BRIX1, SYS1, CFAP298, INTS8, BYSL, TRAIP, SLC7A6OS, FANCM, NDOR1, WDR18, NUP160, CTR9, GPS1, UBA2, RTF2, FERMT2,
CRKL, PPP4C, PPP1R7, RPS27A, H3C15, TXN, MIS12, ATP6V1C1, MAD2L1, MCM6, LSM3, SYMPK, SYF2, RBM48, GRPEL1, HNRNPH1, LSM6, MCL1, SKA3, ANAPC2, PLA2G10, RPS25, NCAPD2, THOC7, CHERP,
RPL37A, NIFK, PELO, GNL2, ALG1, RMP64, RPL27A, IMP3, TMEM258, XRCC5, PPP1R10, MFAP1, RPP40, NOB1, COPZ1, WDR12, EXOSC6, BCAR1, MEPCE, ITGB5, SRP68, JAZF1, EXOSC4, PELP1, INTS2,
DCTN2, CCNK, RPL35, RPTOR, POLD2, DDX51, TAF8, SACM1L, PHB2, TOP1, PAM16, THOC5, EIF3G, NMD3, BORA, EXOSC5, STX5, CHMP3, GBF1, PRPF40A, INTS15, TUBGCP6, SRP9, PCBP1, SRRM1,
MED22, RPL6, RPS12, NRDE2, MED26, PAF1, RFC5, BOP1, IK, RBM17, COPS8, MRGBP, TAF7, PSMD12, MCM3AP, EMC3, PGS1, INTS1, MMS19, ALG14, PLK4, MAD2L2, TOP3A, RRS1, DHX9,
RPLP1, RFT1, PCID2, RANGAP1, RPN2, NAA15, FBXO5, EWSR1, ANAPC13, UBA3, GTF2E1, UPF2, CHTF8, CDC37, DIS3, MOCS3, EEF1G, CCT5, ELP1, PPAN, PPRC1, TAF5, TOMM22, ZC3H18, NOC3L,
EIF4E, NELFA, POLR3E, TIMM9, WDR77, PES1, PPIL2, SETD1A, GTF2H4, CUL2, EIF2B2, TMED2, ARCN1, HJURP, CHMP7, RPL34, TLN1, POLR2H, KAT8, AFG3L2, THOC3, RPS5, UBE2N, SEC61G, PABPC1,
NUP35, ZBTB11, COPS4, CCNH, PPP2CA, NUP88, ORC5, NELFCD, ITGAV, HSPE1-MOB4, EIF3E, NAA25, RRP7A, DDX11, PSMB1, NUP107, CSTF3, FAAP24, EIF3D, FNTB, CENATAC, RPL15, CDCA5, KIF18A, TBCA,
YEATS2, SFSWAP, PNN, NRF1, ACTR8, SASS6, RPS14, POLR3D, TRAPPC5, NOP16, DMAP1, HNRNPL, RPP14, YAE1, HIRA, HNRNPU, THAP1, RCL1, OSGEP, RBBP4, EIF5A, CSTF1, ACTR2, GJA3, FMC1-LUC7L2,
POLR1F, RBBP8, RIOK2, DDOST, PRPF4, PSMC4, ARPC3, PPARGC1B, NFYC, DDX59, TRMT5, EMC7, HAUS3, WDR55, NSL1, BARD1, LSM4, COPS2, TSEN54, TERF2, MED1, RPS2, SNUPN, RBBP5, GPHRA,
CTU2, THOC1, ANAPC5, EIF6, POLR1H, NAA20, VIRMA, ZNF207, RBM19, POLR3C, MED18, CKS1B, NUBP2, YPEL5, H2BC11, PRPF3, CHCHD4, PPP1R2, KRABD5, DARS1, PCF11, GALP, CEP192, TPR, PPIE,
GTF2F2, SMG5, CAPZB, CCDC174, UFD1, PNISR, TBCE, YEATS4, MYO1H, EIF2B5, CEBPZ, PLRG1, SPDL1, ARGLU1, EIF2B4, ZC3H8, PRKAR1A, BRCA1, RGPD6, KRR1, CMTR1, DDI2, SUGT1, SF3B6, UBE2M,
H2BC14, TAF1B, HAMP, NFYB, KAT5, ZCRB1, RPL30, POLR1E, WDR7, NOL9, GNB1L, NDUFAB1, PFDN1, NOP14, INTS12, MRTO4, NCKAP1, PRMT5, UQCRH, SNRNP27, ESF1, COG3, ERCC2, ATP6V1D, CDK11A,
SPRTN, HNRNPM, SUDS3, NSMCE3, LEMD2, TMED7, DNAJC8, NSMCE1, C19orf25, CDK2, DHX36, NXF1, TOMM40, IARS2, RPSA, MED20, EXOSC10, ATP1A1, CHGA, SKP1, TXNRD1, OR5K2, NUP98, NOP2, FAM25G,
NRBP1, UTP3, LARS1, EXOSC2, NUP214, CACTIN, FARSA, GUK1, PSMG2, RNF25, RBM14, NPAT, RPF2, BRF1, PSMD2, ACTR6, ELP2, CHORDC1, RNPS1, ACTR3, DHX33, PGAM1, CENPT, TSEN2, DNAAF10,
TXNL4B, RPL36AL, RIOK1, GTF3C5, IPO13, WTAP, U2SURP, UTP25, METTL16, SUGP1, NOL12, SMN2, USPL1, KTI12, TINF2, SMNDC1, KCTD10, PSMD8, SMC6, RPAP3, FTSJ3, RRP15, NUP58, ALYREF, ORC1,
NCAPH, EXOSC7, RPL41, ZNF559, SPCS2, TUBB8, NUCLEOLIN, TBL3, ATRIP, SIN3A, TIPIN, NOC2L, ARF4, AQP7, MYH9, AAAS, SRCAP, WDR3, TTI2, SNF8, GEMIN6, GRWD1, DAXX, NBAS, UTP23,
TSEN34, UTP6, TUBA1C, TIMM44, MARCHF5, CHMP5, CCNB1, PSME1, LSG1, CFDP1, MRPL33, PFDN5, ELP4, LMNA, IPO7, CPSF6, SPCS3, TOPBP1, UTP18, DYNLL1, CNN2, NDC1, ZNHIT3, SRP72, INTS13,
SEC62, EEF2KMT, ATF4, DDX19B, PIK3R4, PTPA, PYROXD1, CENPX, STX18, CCT7, SNAPC4, TAMM41, PFN1, CENPS, NBEAL1, DR1, POP1, ZC3H10, INTS14, DNAJA3, EBNA1BP2, RBM28, TSG101, GNL3, GMPPB,
CCNE2, DDX19A, SMARCA5, INTS10, PDAP1, ATP6V1G1, SRF, PYM1, EXOSC9, RBM42, PKM, GTF3C2, PPP1R11, HMGN2, NUP54, OR4F4, NOL11, GTF3C6, ZNG1B, SMG7, WWTR1, REV3L, RARS1, AIRIM, XRN1,
CWC27, ORC4, ROMO1, URB2, GLE1, BCLAF1, EIF3M, PSMC1, CHCHD1, PPP4R2, MED27, MZT1, DICER1, SAMD4B, H2AX, SUPV3L1, GTF2A1, GGTLC2, MED7, CDC26, DDX23, DDX20, ALG1L1P, OR1J1, GEMIN4,
TAF1A, RTCB, TAF4, METTL14, NPM1, EPN3, WDR33, ASF1B, ATP5MF, SART1, CTDNEP1, MED21, LENG1, CAB39, SRP19, TRAF2, GRB2, CENPH, PTPMT1, HGS, GPX4, RANBP2, MON2, SPDYE1, C9orf78,
UBE2L3, NR2C2AP, EIF3H, TAF10, VEZT, GOLGA6A, BUD13, GAK, CWF19L2, EXOC5, TPT1, AATF, RINT1, POTEG, AK6, UBE2H, GTF2H1, AKIRIN2, CEP131, YY1, ERCC3, NOP53, DHX16, TELO2, WDR26,
ANKRD20A2P, SNIP1, ZNF382, ITGB7, METAP2, SEC16A, BUB1, ORC3, NOP10, YRDC, KDM2A, STRN, DNM2, ATXN10, TMA16, RFC4, SMC5, PRRC2A, RBAK-RBAKDN, NOL6, NUCB1, RND1, SYT1, TICAM2, LCE1C,
DCTN3, IFITM3, LSM12, OSTC, YARS2, TMED8, E2F3, H2BC13, EIF4B, SRRT, EXOC3, CRAMP1, EXOC7, VPS16, BTF3L4, NOTCH2NLA, YJU2B, BCL2L1, ANAPC10, H2BC6, UBAP1, HAUS8, PRR5-ARHGAP8, ATMIN, MOG,
SLC35B1, PSD4, RBM27, UFM1, FXN, EXOC4, DENR, NOL8, DCTN4, NOM1, RRP1, SDAD1, OPA1, TAF1D, SRFBP1, SRRM2, DSCC1, NSMCE2, SCAF1, OR7D4, MCM3, CTNNBL1, CINP, KANSL3, RPAP2,
EEF1B2, RPL7L1, USP39, OIP5, OR2T3, MCRS1, CSNK1A1, FNTA, ZSCAN20, SUPT4H1, RPL17-C18orf32, LAMTOR1, ZW10, BET1, BCAS2, CCDC86, CTU1, HMGCS1, SET, CENPC, RPRD1B, YBX1, TOMM20, MARS2, ETFB,
SLC39A5, ATP6V1H, NUP153, LSP1, DDX27, GTF2H3, PPP1R15B, TP53RK, VPS51, SURF6, ARPC4, TFAP4, ZCCHC9, LETM1, CHTF18, PI4KB, SEPHS1, CUL3, SUB1, RPS21, PPP6C, FIS1, PPIA, DHX38, GTF3C1,
COG2, NOPCHAP1, RNF4, ZNHIT6, ABCF1, TIPARP, BDP1, CEP43, ELMO2, TFDP1, LAMTOR3, IFT70A, ZC3H13, FDXR, NAPG, ADRM1, NFRKB, MYADM, RSRC2, RPP30, ICE1, EIF3F, VPS13D, EIF2S2, CASC3,
LENG8, GEMIN7, ARRB1, RPS19BP1, RBM33, ACIN1, UBR5, EIF4A1, RPL28, TNNT2, IYD, TTF2, LRRC37A3, PRDM10, FBXO42, NHP2, CCDC59, EXOSC3, NMT1, TIPRL, POGZ, ST20, UVRAG, TGS1, KNL1,
MVK, C19orf53, PSMD9, GTF2H2C, EXOC8, RPE, HSCB, OR7A17, GET3, INO80, PPP1CA, NAA35, EMC1, TTC1, SEC61B, EPC2, FAM32A, KRI1, RNF40, ADSL, GTF3C4, RNF8, MED9, OSBP, USP8,
METTL3, PLEKHG3, TPP2, TNFAIP2, E4F1, H3C13, DSCR4, PHAX, SLC35G6, HOXD13, RNF5, PISD, TCOF1, SNRNP48, CFD, PDCD5, XPO5, C1QTNF4, H2AC4, KANSL1, BRD2, SARNP, USP7, LIN52, PPIL1,
DDX52, MTPAP, EMC4, ACOT12, NGDN, TM9SF3, KIF2C, CEP85, ELOC, LSM11, SLC7A8, RTTN, PLAA, ZFP90, H2BC10, KPNA4, KCMF1, FGF10, RPS27, H2BC4, OR11H1, MPHOSPH10, MAP2K7, RNF20, DNMT1,
CNOT1, DHPS, MRTFA, TNNT1, H2BC15, PDCD7, KIF14, DROSHA, SMAGP, LSM10, CENPA, ARFRP1, CCAR1, EIF5B, PRP4K, NUDC, GSDMA, ZNF492, MED28, SHQ1, MYBBP1A, COX5A, EIF4G2, NOL7, TBC1D3B,
BNIP1, SDC1, RPS10, H2AC7, GTF2F1, HMGCR, INS, NOS1AP, ARID3A, OR1E2, EFL1, ARPC2, ATP5F1B, AP1G1, FIP1L1, AFG2B, RTRAF, UBA5, PTPN23, PARN, RAC1, ZNF335, LAMTOR2, CLCC1, ISCA2,
GTF3C3, NPIPA1, DDX21, DDTL, ZNF407, VPS29, EIF1, RAD51, UBE2T, FAM86B1, VPS35, TEX10, ESCO2, SUCO, OR4E2, ATP6V0D1, RPL13A, KRTAP4-2, NHLRC2, POMP, CARM1, ZNHIT1, TACC3, ZBTB7A, OGFOD1,
PDPK1, CREBBP, TBP, MRPL12, MRPS27, HLA-C, NOP9, EMC6, RHOQ, CXCL14, EXOSC1, USE1, VMA12, THAP11, NKAPD1, SLMAP, TGFB1I1, OR4K1, ASB4, WDR46, RNF14, SAP130, GFER, NPIPA5, WDR25,
DOHH, HECTD1, RPL35A, FDPS, ANKS6, RAB7A, PPIAL4D, AHCY, LARP1, ATL2, NUP50, PC, KLHL11, YAP1, JMJD6, ZRANB2, UBB, OR6F1, UTP11, DRG1, EIF4G1, TUBA3D, ACTR1A, CMKLR1, MED29,
SGO2, CENPL, ORC2, GTF2I, TUSC3, MAEA, ILK, GGNBP2, ZNF692, RUMY2, RTEL1, TIMM23, PPP2R3C, MRPL10, FKBP3, SGSM2, RAD51D, TMED10, FOXM1, STON1-GTF2A1L, APOBEC3D, BECN1, SPTSSA, PRODH, ZFC3H1,
ABHD17A, MICALL1, CHLSN, CRLS1, FNBP4, EDC4, SLC25A28, COG8, ERICH6B, TADA2A, RBX1, ZNF317, UBXN4, NUP37, OTOP1, PRELID3B, KPNA6, SEC63, FAM133B, MAPRE1, CFLAR, MRPL27, ACTR1B, CARD10, LIN9,
DEK, MKNK1, DCTN1, HMGA1, TRMU, STARD7, DIDO1, UBE2D3, THAP12, PDE4DIP, NFE2L1, ZNG1C, POP4, TSPYL1, NELFE, NBPF3, DNAJA1, H2AC20, HSP90B1, RTF1, AGAP6, ALX3, MRPL21, FDX2, RPP38,
SPTLC1, GEMIN2, CFAP20, POLR1G, ELOF1, ZFR, USP14, UBA52, JUN, POU5F1B, PNPT1, GON4L, SLC35G3, CENPE, MRPS21, ST13, GPR17, OR8D1, SUMO2, H3-3A, PRCC, TMEM184A, TIMM29, DGCR8, RRP9,
TIMM13, BHMT2, SRPRB, TSC22D2, PPY, POTEI, CENPS-CORT, CACNB3, TIMCC, TUBA1A, SOX10, RPL29, ERVW-1, ANKRD54, SRSF6, SMUG1, SRRM4, VRK1, MED31, DENND4A, DPPA3, SRPRA, SGPP1, PXN, WDR83,
KRT8, KRT2, NPEPPS, PWP1, KCNC3, OR7A10, KRT18, GSTT2B, MCMBP, THG1L, MAT2A, WASHC3, EDAR, NAGLU, KIF20A, MUCL3, CTAGE9, LAMTOR4, GOLGA8K, COASY, CRIPTO, CYFIP1, GFM1, H2AC12, NSFL1C,
LURAP1L, NAA30, VPS39, ADAR, HCRTR1, PDCL3, KANSL2, PKN2, MRPL4, C6orf15, SNRPB2, PRODH2

Screen: Cell-essential genes in CAL-78
To identify gene hits at an FDR < 0.05, ORCS estimated FDRs for the CERES Avana dataset using customized gold-standard positive and negative sets of genes. The custom positive set included genes essential in at least 90% of cell lines in both the CERES Avana dataset (PMID:29083409) and the 10 lines included in Bertomeu et al. (PMID:29038160). The custom negative set included genes essential in zero cell lines from one of the two datasets and in <=10% of the other dataset.
Cells: CAL-78 (Chondrosarcoma)
Setup: Timecourse, 21 Days
Phenotype: cell proliferation
